HOXA7 SHRNA FLHSPC HUMAN GSE76683 RNASEQ UP
Homo sapiens, ChEA3 benchmark signatures

Content: genes that go up after a single transcription factor is knocked out, knocked down or overexpressed (GEO study)

Genes (332):
ABCF2 ACTB ACTG1 ACTR2 ACTR3 AHNAK AIF1 AKAP13 ANP32E ARF1 ARL6IP1 ARPC4 ASCC3 ASTN2 ATAD2 ATP13A3 ATP1A1 ATP5MF ATP5MG ATP5PF ATP5PO ATP9B B2M BAHCC1 BLOC1S6
BTBD9 CALM2 CALR CANX CAPZA1 CBFA2T3 CBL CBX1 CBX3 CD47 CD74 CDC42 CDK6 CEBPZ CENPF CFL1 CHCHD2 CIRBP CKS1B CLTC CMTM6 CNOT1 CNTRL CORO1A COX4I1
COX5A COX6B1 COX6C COX7B COX7C CS CSE1L CSF1R CUX1 CYBB CYCS DDX6 DEK DERL1 DHFR DNAJC19 EFCAB14 EIF4EBP2 EIF4G2 EIF5A EIF6 ENY2 ERP29 ESD EWSR1
FAM107B FAU FLNA FUS FUT4 FXYD5 G3BP1 G3BP2 GINS1 GNAI2 GPX1 GRB2 GTF2H2 H1-4 H2AC13 H2AC16 H2AZ1 H2AZ2 H3-3B H3C2 HCFC1 HELLS HINT1 HMGA1 HMGB1
HMGB2 HMGN1 HMGN2 HNRNPA0 HNRNPA2B1 HNRNPA3 HNRNPAB HNRNPC HNRNPD HNRNPDL HNRNPH3 HNRNPK HNRNPU HSP90AA1 HSP90B1 HSPA5 HSPE1 IGFBP7 IL17RA IRF8 JARID2 KIF15 KIF20B KLLN KMT2C
LAMP1 LAMP2 LAPTM4A LGALS1 LMNB1 LMNB2 LMO2 LRPPRC LYZ MAPK6 MAX MDM2 MED13 MEF2D MICOS10 MIPOL1 MKI67 MOB1A MORC4 MORF4L1 MPEG1 MPO MRPL51 MSN MT-ATP6
MT-CO2 MT-CO3 MT-CYB MT-ND1 MT-ND2 MT-ND3 MT-ND4 MT-ND4L MT-ND5 MT-ND6 MTATP6P1 MTCO1P12 MTCO1P2 MTND2P28 MTND4P12 MTRNR2L1 MTRNR2L10 MTRNR2L11 MTRNR2L12 MTRNR2L3 MTRNR2L6 MYCBP2 MYL12A MYL6 NDUFB2
NOTCH1 NPIPB5 NREP NUCB2 NUCKS1 NUCLEOLIN OARD1 OAZ1 OST4 PAICS PAK2 PDIA3 PDIA6 PLP2 PPDPF PPHLN1 PPIA PPIG PPP2R1B PSMA3 PSMA6 PTBP3 PTK2B PTMA PTTG1
RAB1B RAD21 RBM34 REL RHOA RLIM RMND5A RMRP RNASE2 ROCK1 RPAP2 RPL15 RPL18 RPL18A RPL21 RPL22 RPL23 RPL23A RPL26 RPL27 RPL27A RPL28 RPL30 RPL31 RPL34
RPL35 RPL35A RPL36 RPL37 RPL37A RPL38 RPL39 RPL3P4 RPL41 RPL7 RPL9 RPLP1 RPLP2 RPS10 RPS11 RPS13 RPS14 RPS15 RPS15A RPS16 RPS17 RPS18 RPS19 RPS20 RPS21
RPS23 RPS24 RPS25 RPS26 RPS27 RPS27A RPS27L RPS3A RPS5 RPS6KA3 RPS7 RPS8 RRM2 RSL24D1 RTN4 RUNX1 S100A9 SAMHD1 SAR1A SEL1L SEPTIN6 SFT2D2 SH3BGRL3 SH3KBP1 SINHCAFP3
SKA3 SMARCC1 SMC2 SMC3 SMC4 SNRPD2 SOD2 SP1 SRP14 SRSF2 ST3GAL2 STARD7 STMN1 SUMO1 SYNCRIP TAB2 TAPBP TBC1D8B TCP1 TET2 TFRC TMA7 TMED2 TMEM45A TMPO
TMSB10 TMSB4X TOMM20 TOP2A TOP2B TPM4 TPP1 TPR TPT1 TRA2B TRIP12 TUBA1C TXN UBA52 UBE2D3 UBE2I UBL5 UBN2 UHMK1 UQCRB VAMP8 VDAC1 VIM VPS29 WASF2
XRN1 YME1L1 YWHAE YWHAZ ZEB2 ZMIZ1 ZPR1
